Set: CPC008 A375 6H-dm-55-3 brd-k81592585-10.0
Species: Homo sapiens
Database: Enrichr library LINCS L1000 Chem Pert
Set type: genes differentially expressed after treatment with a drug or compound
Resource: https://clue.io/

Up-regulated or higher (26):
ATXN7L1, DUOX2, BUB1, PRKAR1A, CCDC25, GNG11, ESR1, PTK2B, PRPF4, PTMA, CREBBP, GPC4, KNG1, ALDH9A1, CRB1, MELK, CCNC, CLEC1B, LONRF3, ATP6V0C, ECHDC1, CDC6, CAMSAP1, C5, ALDOA,
ATP5MG

Down-regulated or lower (25):
- IQSEC3 (IQ motif and Sec7 domain ArfGEF 3)
- ZP2 (zona pellucida glycoprotein 2)
- AFF1 (ALF transcription elongation factor 1)
- ZRSR2 (zinc finger CCCH-type, RNA binding motif and serine/arginine rich 2)
- NCR3 (natural cytotoxicity triggering receptor 3)
- DICER1 (dicer 1, ribonuclease III)
- CTBP2 (C-terminal binding protein 2)
- EHMT1 (euchromatic histone lysine methyltransferase 1)
- MTMR7 (myotubularin related protein 7)
- ZYX (zyxin)
- ZNF839 (zinc finger protein 839)
- POLR1HASP (POLR1H antisense, pseudogene)
- ZNRF4 (zinc and ring finger 4)
- AGK (acylglycerol kinase)
- CALU (calumenin)
- ZNF84 (zinc finger protein 84)
- ANO10 (anoctamin 10)
- ALDH3A1 (aldehyde dehydrogenase 3 family member A1)
- CAPN1 (calpain 1)
- MAP2K2 (mitogen-activated protein kinase kinase 2)
- DTX2 (deltex E3 ubiquitin ligase 2)
- ZNF93 (zinc finger protein 93)
- PIGF (phosphatidylinositol glycan anchor biosynthesis class F)
- ALPK1 (alpha kinase 1)
- BTF3P11 (basic transcription factor 3 pseudogene 11)
